Organism: Homo sapiens
Source: Harmonizome dataset LINCS L1000 CMAP Chemical Perturbation Consensus Signatures
Set type: small molecule perturbation
Association: gene-small molecule associations by differential expression of gene following small molecule perturbation
Measurement: gene expression by L1000 assay

Decreased expression (3):
HAT1, DNMT3A, MYLK

Gene list: isovaleric-acid
